Organism: Homo sapiens
Source: CM4AI KOLF21J CRISPRi Gene Perturbation Atlas, Harmonizome

Up-regulated genes (266):
MOS, ERLEC1, NDUFS7, CBLIF, KCND3, SLC17A9, TRIM15, ERV3-1-ZNF117, COL17A1, IL1B, GALNT11, DEFB110, PTPRQ, CD34, LY96, PCDHB7, PPP1R36, KLF1, LRRC24, EMC7, CAPN14, CST1, LHX3, TRAPPC3, TRADD,
LAYN, TBC1D3B, GJB5, RAMACL, NDUFB4, SPMIP1, NKX6-2, PNMT, TM4SF20, GABRG3, TMEM121, NOX1, DUOXA1, DHCR24, LTBP2, FGG, PENK, SOX1, RBBP8NL, FANCC, KRTCAP2, SSR3, SNTG1, DEPDC7, MAP3K19,
TTC3, CAMKMT, RAB38, FAM237B, HPSE2, STAG2, ANK2, NCAPD3, FBXO16, CD8B, PAX2, PDZD9, SLC36A2, RSPH6A, PIGT, SAP30BP, ALDH4A1, RPS15A, MR1, S100A1, SKP1, ASCC1, RPS3, NEUROD2, MYH7B,
PLCH2, TNFRSF6B, PON3, SERINC2, SMARCD2, CDKN1A, STT3A, SERPINH1, SEC31A, LRRC71, SELENOS, XBP1, SOAT2, ART1, OR10A4, KLHDC1, DEFB4A, CANX, SERPINB9, THSD8, MAGEH1, CPLX1, OR52H1, FAM162A, TXNDC17,
RUSC2, SLC26A1, TMEM207, ABCD2, PCDHA1, IL31RA, RNF183, TSSK4, LRRC32, SPCS2, CHFR, SLC39A7, TBC1D28, TRDMT1, SPINK5, TMEM132E, SV2B, HPX, HMX3, SLC1A3, PSPC1, ZNF91, RPS27A, TIGD6, VMP1,
PEAR1, SLC25A41, B4GALNT3, COPB1, TXNIP, IFNE, SPP1, PRICKLE4, SLC27A3, IZUMO1, PCDHGA11, PLPP2, TOMM70, ALPG, COPZ2, PSMG3, PSKH2, UTS2B, CRYBA1, PIGN, SEC11A, PURG, IL12A, FYCO1, HRCT1,
CCDC27, LRRC52, ASCL5, CASP3, GDA, SERP1, MS4A4E, SHC3, PKDCC, OSTC, IL37, RAB6C, PYDC2, PCDH7, RP1, SEC61A2, STAG1, C15orf62, DLX4, SON, SFT2D1, PDIA6, EIF2D, RPL36, CABP4,
NXNL1, HECTD2, DMXL2, ATP6V0B, MCEE, SERPINB3, CCPG1, TPH1, TRAM1, DEFB136, SH2D1B, CXCR4, FGB, RAP1GAP, OR5H6, FRMD4A, PSMD10, RAB5B, CSAD, HS6ST3, OAS1, SERINC4, GRM2, ALG9, DOK7,
APLP1, GAS2L2, GLMP, SLC7A6OS, RPL41, HSP90B1, GPR37, CTRB1, MISP, DMBT1, DLK1, ASCL3, CHRNG, ASIC3, PDIA5, APOL1, THRSP, HSPA5, TMED2, PIK3R1, SLC1A5, TUBA3D, GNAT3, APH1A, IL1R1,
HMSD, GML, ZG16B, TEKT1, SERPINE1, OR5V1, RNASE9, CALU, MNX1, CIDEA, ACSL5, YPEL2, TMEM88, MROH9, TSHZ3, TACSTD2, UFM1, SSR4, TSC1, SFRP4, TMEM147, STX11, SMIM22, HHEX, DNAJB11,
TBX1, NUP214, MSLN, TMEM167A, ZNF324, UROC1, MGST1, POLR2G, SDF2L1, CD274, CLEC7A, TOPBP1, EIF3F, DRC7, OR10AG1, SSR1

Silenced gene: DDRGK1
